Organism: Rattus norvegicus
Source: Enrichr library DrugMatrix
Set type: genes differentially expressed in rat or human cells and tissues after a compound
Resource: https://ntp.niehs.nih.gov/drugmatrix/

Up-regulated or higher (336):
Aadat, Abcb10, Abhd8, Acat1, Acp2, Acta2, Acyp1, Adi1, Adora3, Adra1b, Auh, Aldh6a1, Alpk3, Amfr, Ankrd13c, Anxa1, Apcs, Apoe, Arl2bp, Arl8b, As3mt, Asic3, Asxl1, Atg12, Atp5f1a,
Atp5f1c, Atp5mc1, Atp5mf, Atp6v0b, Atp6v0e2, Atp6v1f, Atp6v1h, Baat, Banf1, Bckdhb, Bcl7c, Bkgd, Bri3, C10h5orf15, C5h1orf210, Ca2, Calb1, Calml4, Capn15, Ccng1, Cct2, Cdc50a, Cdo1, Chchd3, Chchd4,
Chd1l, Chpt1, Chrac1, Chst10, Churc1, Ciao2b, Cisd1, Clk2, Clns1a, Clta, Cmbl, Comt, Cope, Coq3, Cotl1, Cox5a, Cox7b, Crym, Cryz, Cstb, Ctsh, Cubn, Dapk1, Dcxr, Ddc,
Decr1, Defb1, Depp1, Dnaja2, Dpp7, Dstn, Dusp11, Dusp2, Echdc2, Eef1b2, Egf, Ehd1, Ehhadh, Eif2b4, Eif2s2, Eif3h, Enpep, Epcam, Ethe1, Faap24, Fam107b, Fam120a, Farsb, Fbl, Fibp,
Foxa3, Fxyd2, Gal, Gbe1, Gchfr, Ghdc, Glod5, Glrx3, Glul, Glyatl2, Gnpnat1, Grpel1, Gsta2, Gsta3, Hdip1, Hibadh, Hif1a, Hmga2, Hmgb1, Hnrnpk, Hpgd, Hrg, Hsd17b10, Hspe1, Hypk,
Ibsp, Ifrd1, Igfbp5, Ikzf5, Immt, Ing4, Inhbe, Inmt, Ivns1abp, Kank1, Katnbl1, Kcna2, Kdelr2, Kmo, Kmt2b, Krcc1, Krt7, L3hypdh, Lage3, Lamtor2, LOC690109, Lrp2, Ltap1, Luc7l2, Lypla1,
Lyplal1, Lyz2, Map4k3, Mdh2, Med1, Memo1, Mgat3, Mgmt, Mmp2, Mrpl18, Mrpl27, Mrpl28, Mrpl32, Mrpl41, Mrps28, Mrps30, Mrps35, Mrps5, Mrps7, Msl1, Msrb1, Mtrf1l, Ncbp1, Ndel1, Ndfip1,
Ndufa10l1, Ndufa5, Ndufb10, Ndufb11, Ndufb5, Ndufb7, Ndufb8, Ndufs2, Ndufs6, Ndufv2, Nfe2l2, Nipsnap1, Nlgn2, Nme2, Npm1, Nptxr, Orai1, Pabir1, Pacc1, Papss1, Park7, Pcbp1, Pck1, Pdcd2, Pdcd6ip,
Pecr, Perp, Pex5, Pfdn5, Pgcka1, Pip4p2, Pkd2, Pklr, Plbd2, Pld2, Plpbp, Plrg1, Popdc2, Ppp1r36, Ppp4r3a, Ppp6c, Prdx1, Prpf39, Prpsap2, Prr14, Psma2, Psma5, Psmb4, Psmd12, Psmd6,
Psph, Ptcd3, Pxmp2, Rab24, Rab5if, Rai14, Ran, Rbis, Rbm3, Rbm39, Rbp1, RGD1564906, Rida, Rmdn1, Rmi1, Rpl23, Rpl29, Rpl32, Rpl35a, Rpl6, Rps10, Rps17, Rps20, Rps3a, Rps5,
Rps7-ps20, Rps8, Rpsa, Rreb1, Rrp7a, Rtl8a, Sar1b, Sars1, Sccpdh, Scn4a, Sdhd, Selenof, Selenoh, Selenop, Serpini2, Sesn1, Shmt2, Skic8, Slc25a25, Slc25a4, Slc7a12, Smad5, Smtnl2, Snrnp27, Snrpel1,
Snx2, Sod1, Son, Sorbs1, Sostdc1, Spon2, Spp2, Sptlc1, Stard10, Sub1, Suclg1, Sult1c2a, Tacr1, Tarbp2, Tbca, Tceal8, Tcp1, Tfrc, Tgoln2, Thap12, Timm10, Timm21, Timm8a1, Tmed2, Tmem11,
Tmem126a, Tmem252, Tmem9b, Tnf, Tomm20, Tprkb, Tpt1, Trak1, Trpm7, Txndc12, Uba2, Ubl3, Ufsp2, Ugp2, Umod, Upb1, Uqcrc2, Uqcrh, Urod, Use1, Usp33, Vdac3, Vegfa, Vmp1, Vps51,
Washc3, Xylb, Ybx3, Ywhae, Zc3h15-ps3, Zcchc7, Zdhhc20, Zfand6, Zfc3h1, Zfp746, Zfyve21

Down-regulated or lower (264):
Abhd14b, Acss2, Atp6v1c1, Cyb5a, Rbpms2, Plekhb2, Timm17a, Gnb1, Psme2, Ubqln1, Acsm2, Idh3g, Ccdc47, Cbx6, Atp5mc3, Gpx3, Wsb2, Dpp4, Gstp1, Bex3, Cdh1, Rnpep, Pdia4, Pccb, Dst,
Psmd2, Cp, Atp6ap2, C17h6orf62-ps1, Sypl1, Ciapin1, Akr7a3, Ywhah, Sertad1, Mgst1, P4hb, Copb2, Rnf10, Rbm10, Osgin1, Rmnd5a, Tst, RGD1561181, Wdr83os, Acsl4, Mesd, Fbln5, Ephx2, Pgrmc1, Espn,
Eif4g2, Ldha, Map2k1, Plpp2, Pals1, Prph, Rnf5, Cx3cl1, Uso1, Casr, LOC302085, Psmd13, Plpp3, Tmt1a, Cycs, Ctsd, Ltbp4, Slc22a5, Lgals3bp, Col4a1, Minpp1, Nat8f3, Ak3, Cuta, Mpp1,
Sumo3, Mrfap1, Tsc22d1, Plac8, Clcnka, Pgam1, Sert1, Eps8l2, Copa, Lamtor1, Rdh16, Fth1, Zfp36l1, Slc25a3, Ap2m1, Rarres2, Mpc1, Smpd1, Haao, Bckdk, Pah, Eif3g, Nr2f6, Rab11a, Slc17a5,
C18h18orf32, Tmem176a, Gatm, Agxt2, Slc38a2, Gclc, C13h1orf115, Cnpy3, Cavin3, Vps29, Myh9, Impact, Tpm4, Id3, Rps19, Canx, Thnsl2, Tm9sf4, Anpep, Anapc5, Atp5po, Crat, Cnppd1, Akr1a1, Prss8,
Dnajc3, PTHR1, Nedd4, Grn, Coa5, Septin4, Psmd4, Vamp2, Khk, Wbp2, Rab11b, Slc22a12, Puf60, Cyp2e1, Samm50, Eif5, Acadm, Hspa8, LOC103690178, Atp5mc2, Tns1, Iah1, Slc7a7, Pgap6, Acy1,
Rpl10a, Pkig, Hnrnpa1, Retsat, Acads, Snw1, Tuba1b, Eif2s1, Hsd11b2, Stat3, Tln1, Stmp1, Cd63, Hpn, Pbld1, Adss2, Rps11, Slc27a2, Manba, Btbd2, Rpl12, Hcfc1r1, Dynll1, Thada, Tff3,
Csrp1, Folr1, Cpq, Gstt3, S100a1, Eci3, Calm3, Sf3b2, Pnpla2, Pfdn2, Dao, Tmem50b, Bgn, Slc22a18, Slc37a4, Rab17, Copg1, Nit1, Odc1, Hk1, Ggh, Pttg1ip, Snx3, Plcg1, Hmgn3,
Slc19a1, Cndp1, Taldo1, Ddx6, Cpt1a, Slc22a2, Ube2b, Fbp1, Tubb4b, HIST1H4B, Dab2ip, Anxa5, Cryab, Ppp1cc, Furin, Slc6a18, Ctdsp1, Dcn, Acox1, Lrpap1, Paxx, Slc48a1, Rhot1, Cxcl12, Srsf5,
Slc3a1, Copz1, Ndufaf8, Atp1b1, RT1-Da, Sptbn1, Ctbp1, Sparc, Cd74, Hipk1, Rbm8a, Pllp, Fmo1, Mif, Rab29, Dio1, Maf1, Sdhb, Ppp1ca, Hmgn1, Rpl10, Nfib, Mbd3, Slc25a10, Fbxw5,
Rps15, Lamp1, Pgk1, Ppp2r1b, Nherf1, Serping1, Fbxw11, Kgd4, Atp5f1d, Ren, Degs1, Tmlhe, Bzw1, Fahd1

Gene set: Bisphenol A-610 mg/kg in Corn Oil-Rat-Kidney-5d
